# BRD-K94176593_TWS-119_A375_24_h_3.33_um

Organism: Homo sapiens
Source: Harmonizome dataset LINCS L1000 CMAP Signatures of Differentially Expressed Genes for Small Molecules
Set type: small molecule perturbation
Association: gene-small molecule associations by differential expression of gene following small molecule perturbation
Measurement: gene expression by L1000 assay

Increased expression (53):
S100A8, CEACAM6, METRN, PLAAT3, H2BC12, GSN, CES2, HLA-DRA, FCER1G, ASS1, CD163, ADGRL1, CRAT, PON2, 1060P11.3, TFPI, SOX2, ATP6V0E2, C1RL, CX3CR1, DNAJB2, EPHX1, AGR2, PCDH9, CD74,
SAT1, IGFBP2, CDKN1A, VCAN, TOX3, CST3, TRIM22, TPD52L1, SELENOP, PBXIP1, MINDY1, ORAI3, AUTS2, CD14, KANK1, CAPN1, LIMCH1, ITFG1, SLC67A1, ANXA4, MAF, CITED2, PGGHG, HLA-DPA1, TYROBP,
VAMP8, SPP1, MVP

Decreased expression (44):
ANXA3, BCAT1, CAB39, CCL20, CCN2, CCNA2, CCNB2, CD24, CDC25A, CDC45, CDC6, CDCA4, CENPN, CTNNAL1, CXCL1, DHRS2, DKK1, DTL, FABP5, FN1, FOSL1, GINS2, HMGB2, IGF2BP3, IGFBP3,
INHBA, KIF14, MAD2L1, MAFF, MCM5, NRIP1, PRC1, RAD51AP1, RANBP1, RRM2, SERPINE1, SFN, SMS, STMN1, TACSTD2, TAGLN, TMPO, UGCG, ZNF586
